Organism: Homo sapiens
Source: ChEA3 benchmark signatures
Content: genes that go up after a single transcription factor is knocked out, knocked down or overexpressed (GEO study)

Genes (318):
PCM1, ODC1, ALYREF, AKR1D1, CACYBP, RNU5D-1, LAMB1, COX6A1, H3C2, EIF3A, WDR12, USO1, NDC1, POLR2B, FN1, SPTBN1, NQO1, TM4SF1, CPPED1, SET, CNBP, MRPL47, TMED2, DCUN1D1, CLTC,
STARD7, EML4, ANP32AP1, DYNC1H1, DDX6, NARS1, PRPF8, PLCG2, FREM1, ARPC3, MRFAP1, XRCC6, ADAM10, CSE1L, H1-4, SMARCA1, A2M, MAGED1, RELN, FAU, H3P6, HNRNPK, MAT2A, PLS3, DICER1,
PAIP2, PYGL, EIF4H, DDX18, CFAP20, EIF3M, QSER1, ATAD2, CNN3, YIPF5, H2BC14, FAM169A, H2AC20, SF3B1, PAK1IP1, PLEKHB2, HNRNPU, CSNK1A1, NAA50, C4BPA, FUS, PSAT1, PTCD3, TMEM59, HHEX,
SERPINF1, THOC7, COPB2, PTP4A2, H1-5, CD46, HNRNPH1, PRDX3, SAR1A, RN7SL1, HSPH1, MYH10, RMRP, CPE, IGF2BP1, PCYOX1, GLS, KRT18, G3BP1, MRPL3, CP, ACSS3, SEC23A, ANP32A, DOCK7,
GDF15, PSPH, APOE, RPS6, LIPA, ARHGAP18, MARCHF7, DDX5, EPRS1, MPC1, ERRFI1, SLC2A1, TFAM, RPL7L1, TMPO, CNOT1, PHF3, U2SURP, AMD1, TMED10, FAT1, PRPF40A, ATP2B1, HACD3, PNP,
MTTP, AGFG1, RPPH1, TMX1, EBNA1BP2, NUS1P3, HS2ST1, MCM8, CAND1, CPD, H2AC18, GAPDH, PGC, HSPA5, GFPT1, TFRC, DKK1, APOH, VCP, BLOC1S6, NUTF2, PSPC1, HMGCS1, RACK1, NMD3,
CCT2, LRRC59, HK2, RN7SK, CYP51A1, CUL1, SUZ12, HMGB2, LAMP2, RPL13AP5, APOB, PPAT, RPL13A, SELENOP, RNA18S5, SNRNP200, ARF4, ALDH1A1, NACA, PPP1CC, NUDT21, RCN2, CTNNB1, PTGES3, GPC3,
HDGF, NUCLEOLIN, MOB1A, ZIM2, HNRNPF, DDX21, HDAC2, H2AC4, OAT, SKA2, FGA, KPNA3, IGF2R, RPN2, C5, SDHA, TOP2A, PCNA, SMG1P7, TRIP12, ACSL3, LMAN1, PLLP, HSPA9, YBX1,
NID1, HSPA1B, NDUFS1, UGT2B7, HDLBP, RPL3, DPP4, GDI2, CD164, AGT, TSPAN7, CCN2, ACADSB, DHCR24, RNU5E-1, PGRMC1, EIF2S3, G3BP2, DDX42, NOP58, RRN3P2, ACSL4, TUBB4B, ITIH2, TMEM123,
FDFT1, YME1L1, CDC6, DDX3X, SERPINA6, ADAM9, ECPAS, PRDX6, SERPINA5, MBTPS1, SMG1P2, KLB, SUPT16H, CALR, SELENOT, CFI, SEPTIN2, SF3B3, C3, MIR622, HLF, TNFRSF10D, ERO1A, DNAJB11, TSN,
SLC2A3, TIAM2, H3C10, SLC6A14, PRKDC, FGG, GNG10, ACAT2, ALDH18A1, ZC3H15, KIF5B, H2AC7, UGT2B10, SRSF6, ANG, SSB, PIEZO2, HEATR1, SDC4, SEC31A, WTAP, SLC31A1, SPP1, H2BC3, RPS4X,
CDH2, TNFRSF10B, H4C3, RPL18A, ARPC1A, ERMP1, HSPA4, ITGAV, ERP44, SNORA73A, ASF1A, SMG1P5, PROS1, UGGT1, WHR1, TJP2, SPATS2L, TGFBR3, PON2, CEMIP2, ATF2, HSP90B1, SMARCA5, RBM39, UGDH,
PSMD7, BMS1, ABCA1, SPTAN1, CCL20, TMED5, LARP4, PDIA4, ABCD3, TXNDC12, FGB, RPS6KA3, HECTD1, LYZ, CCNG1, FLNB, MCL1, SERPINA3

Experiment: THRB MUT HUMAN GSE29159 CREEDSID GENE 1697 UP
